Gene list: TAK-901_NCI-H2347
Species: Homo sapiens
Database: Harmonizome dataset Tahoe Therapeutics Tahoe 100M Perturbation Atlas
Description: TAK-901 perturbation in NCI-H2347 cell line (Tahoe Therapeutics)
Set type: drug perturbation
Association: gene-drug perturbation associations by differential expression of gene following drug perturbation
Measurement: gene expression by RNA-seq

Increased expression (100):
HSP90B1, PABPC1, ITGA2, HSP90AA1, FTL, FTH1, PTMA, FN1, GAPDH, HSP90AB1, RPS3, TPT1, LMO7, RPS6, ALCAM, TMSB10, ACTG1, EIF1, NPM1, RACK1, TRIO, RPS23, G0S2, MYO6, RPS8,
ASPH, POTEF, FNDC3B, PRRC2C, ERBIN, ENO1, ATP1B1, YWHAZ, RPL8, TXNRD1, EEF2, CANX, RPL35A, RBM25, TMSB4X, S100A6, RPL23, ANXA2, DCBLD2, RPLP2, PTK2, SQSTM1, RPS29, RPL37A, TOP1,
RPS13, RPS12, ELF3, RPLP1, EXT1, MYH9, RPL19, CD2AP, RPS17, AKAP13, RPS19, SETD5, VEGFA, FBXO32, RPL32, RPL11, DSCAM, GOLGA4, VIM, RPL9, APLP2, DSPP, UBC, CALR, NPEPPS,
KRT7, RPLP0, RPL12, RPL37, TPM3, LDHA, TBL1XR1, GOLGB1, LAMB3, MACF1, S100A10, ZSWIM6, FHIP1A, GPBP1, LAMC2, SLC38A1, CSTB, TM4SF1, RPL7, RPS25, RICTOR, RPS27A, RNF145, RPL34, RAB11FIP1

Decreased expression (100):
TNFAIP3, EGR1, NOCT, EDN1, ZBTB10, IFIT2, ETS1, GRB10, GBE1, PFKFB4, FOSL1, NR1D1, NFKBIZ, EFNB2, CXCL8, ANKRD33B, DTNA, AGRN, SLC5A3, TAPBP, ICAM1, CHSY3, TET3, MCTP1, KDM7A,
PAG1, MRPS6, TTLL11, PTGS2, MIMS1, PPFIA4, SLCO4A1, MT1X, CPAMD8, RBMS3, DENND3, RAD51B, TMEM80, NECTIN1, TRPC6, PPM1K, ADNP2, PER1, FGF12, RAB1B, RHOB, TNFRSF10B, EPG5, CD83, MIDEAS,
CDK2AP2, DDX60, FOSL2, LINGO2, CYLD, PKP3, RFTN1, LAMP3, SEC24A, ZNF267, ZBTB25, LAMA5, RNASEH2A, CSRNP1, ZBED6, SEMA7A, WDR27, CCR3, SORBS1, LRP1B, GOPC, EPSTI1, FASN, INF2, HFE,
ZBTB21, ITGB4, SRD5A1, ZNF280C, FAM20C, CITED2, CSRP2, JAG2, PTX3, MMP7, NFKBIE, TRPM4, P2RY1, ATP2B1, PLXNA1, ASAH2, COPG2, HIVEP3, CYBC1, EHD1, KAT2B, BTN3A1, CTDP1, OAS2, LRRCC1
